Organism: Homo sapiens
Source: Harmonizome dataset CMAP Signatures of Differentially Expressed Genes for Small Molecules
Set type: small molecule perturbation
Association: gene-small molecule associations by differential expression of gene following small molecule perturbation
Measurement: gene expression by microarray

Increased expression (98):
AAGAB, ADPRM, AHNAK2, AK2, ALS2CL, ARAP1, ARHGEF1, ARK2N, ARL3, ARVCF, ASPSCR1, ATF7IP, BAZ1B, CACTIN, CAMK2G, CASKIN2, CDC42BPA, CDK3, CDS2, CFAP410, CHKB, CIITA, CNOT8, COLGALT1, CORT,
CREBZF, CRELD1, CTSD, CYP1A2, EIF2AK1, ELK1, ERCC4, ERMAP, ESR1, F3, FAM174B, FAS, FBXW7, FH, FN1, FSCN1, GEMIN4, HLA-DRB6, HLA-G, HOMER3, IFT25, ITGA3, KAZALD1, KIF13B, LAMP1,
LSS, MEIS2, METTL3, METTL5, MIA2, MMP16, NCAPH2, NDRG2, NEB, NSD3, OLFM1, OSMR, PIM1, PKD1, PLAUR, PLPP3, POMT2, PPP2R2B, PPP2R3A, PTGES, RARA, RNF43, RS1, RTEL1, SERPINA1,
SH2B1, SHARPIN, SIPA1L3, SMAD3, SMTN, SMURF1, TGM2, THNSL1, TLN2, TMOD1, TRPC1, TUBA3C, VAC14, VGF, WIPF1, WNT10B, ZFTRAF1, ZFYVE9, ZHX3, ZNF227, ZNF500, ZNF606, ZNF75D

Decreased expression (99):
ADGRE5, ALG12, ANKFY1, ANKZF1, AP1G2, APOD, ARMC6, BCL11B, BCL2L2, CDK5, CDKL3, CHST7, CIDEC, CLCF1, CLCN2, CLK1, CLSPN, CLUHP3, CUEDC1, DAAM1, DCP1A, DET1, DNAJC24, ENY2, F8,
FAM50B, FRAT1, GBP2, GNL3LP1, GPRASP1, GTPBP2, IRAK4, IRF7, KCNMB3, KCTD20, KIAA0513, KMT5A, LNPEP, LOC257152, MAP9, METTL16, MKNK2, MLLT11, MTMR12, NFE2L3, NMU, NPFFR1, NPLOC4, OGFRL1, PBLD,
PCTP, PEX26, PHC1, PIGH, PIGL, PMCH, PPIP5K1, PPM1G, PSMC4, RANBP17, RASSF1, RFTN1, RIBC2, RIPK4, S100A4, SFT2D2, SIRAL2, SLC25A23, SLC2A4RG, SLC35E3, SLC35F6, SLC68A1, SLC6A14, SMA4, SMUG1,
SNORA21, SOBP, SOX12, SULT2B1, TACC3, TBCC, THAP7, TMEM131L, TMEM254, TMEM268, TPTE, TSPYL2, UBXN8, VEGFC, WRN, ZDHHC24, ZNF254, ZNF324, ZNF331, ZNF516, ZNF573, ZNF586, ZNF85, ZNHIT2

Gene set: rosiglitazone-1658
